# Facilitates Msx1 Tooth Mesenchyme GSE80288 1

Organism: Mus musculus
Source: Enrichr library RNAseq Automatic GEO Signatures Mouse
Set type: genes differentially expressed between conditions of a GEO RNA-seq study

Up-regulated or higher (250):
Scube2, Zfp866, Stra6, Selenom, H3c15, Helz, Lrp11, Foxf2, Gpha2, Sulf1, Shisal1, Plxna4, Trp53rkb, Snx27, Klhl24, Sdk1, Parvb, Gse1, Lrrtm4, Cep170b, Hif3a, Runx1, Zmiz1, Prrc2a, Fras1,
Furin, Dnase1, Plce1, Caln1, Unc13c, Ebf3, Pcdhga6, Gm10146, Tnrc18, Efna5, Ank2, H2bc6, H2ax, Sphkap, Colec10, Glrb, Gm9761, Ankrd45, Pdgfc, Cdkn1b, Klhl34, Ephb2, Gm3411, Tmem236, Hrc,
Pltp, Thrb, Hmg20a, Dlg5, Foxp1, Cldn11, Glcci1, Trhde, Klc2, Dcps, Gprc5b, Atp1b1, Sv2a, Kcnd2, Smad9, H2ac18, Pou2f3, Ankrd50, Rpl17-ps8, H2bc9, Rab5b, Grik3, Lrfn5, Fam107a, Nrm,
H3c8, Pnpla2, Zfp503, Pdzd2, Fbxl20, Matn2, Cacna1e, Six2, Cited1, Diras2, Pllp, Mkx, H4c14, Asb4, H1f4, Gm8108, Pla2g7, Ppp1r3b, Clip2, Zmynd8, Kcns3, Tmem140, Cavin1, Kit, Pou3f3,
Thap7, Gabra4, mt-Nd6, Msi1, Gabra1, Mllt6, Cntrob, Il33, Adgrg6, Cxcl5, Nynrin, Gm10221, Gria2, Marcksl1, Polr2a, Map3k5, Sox12, Igfbp5, Maml1, Zxda, Zfp462, Lpin1, Klhdc8a, Daam1, Maoa,
Zfp13, Nmbr, Gm3468, Rgs7bp, Satb1, Dpy19l3, H2bc15, Pou6f1, Nova2, Slitrk4, Slc25a1, Cpm, Osbpl6, Bmpr1b, Nfatc4, Tmem151b, Gsk3b, Ndst4, Gm7336, Nicn1, Slc1a3, H1f2, Spen, Pcdh19, Srgap1,
Ahcyl, Hcn4, Scaf1, Kcnb2, Vangl2, H4c4, Adgrb3, Kif18b, Cdh24, H3c13, Nrxn1, Astn2, H2bc13, Ccl21f, Morc4, Dcx, Bcl11b, Atp6v0c-ps2, Gm3883, Nckap5, Sox6, Alkbh7, Fat3, Hltf, Sipa1l3,
Cic, Ptch1, Lrrc4b, Mbd6, B3gat1, Alcam, Faxc, Slitrk2, Chd5, Tpm1, Wbp2, Dennd5b, Atp1b2, Rgs9bp, Gap43, Pde7b, Cxxc4, Akap12, Rpl17-ps10, Bahcc1, Zswim3, Gabrb1, Lhx6, Zfp319, Lrrn3,
Icos, Phf12, Cldn34c1, Zfp362, Pcdh17, Zfhx3, H2bc8, Wdtc1, Jrk, H3c2, Gm15823, Cdh10, Yipf2, Gm29216, Ubfd1, Slitrk5, E130308A19Rik, Dhrs3, Atrnl1, Cep97, Adgrb2, Fabp7, Mdga2, Adcy5, H2bc11,
Epb41l1, Rgma, Zfp335, Chrdl1, Bcl2l1, Axin2, Lamtor4, Cadps, Tbc1d24, Tcp11, H3c1, Dyrk1b, Ppp2r2b, Nfatc2, Setd1b, Ddx6, Gm28437, Kbtbd11, Kcnj2, H2bc22, Rai2, Lin7a, Rab11fip2, Bmper, Kmt2d

Down-regulated or lower (250):
9930111J21Rik1, Abca9, Adamts10, Adamts5, Adamts1, Adamtsl3, Adss1, AF529169, Afmid, AIM1, Ak3l2-ps, Alb, Aldh1a3, Aldh2, Ambn, Angptl4, Ap1g2, Aqp1, Arap1, Bnc1, Atp6v0b, B3gnt9, BC028528, Bcap29, Bmp4, Bst1,
C1qtnf7, Ca2, Ca8, Cat, Cavin2, Ccl9, Ccr2, Cd48, Cd63-ps, Cfh, Ch25h, Chml, Chmp4b, Chrac1, Cndp2, Col25a1, Cox6c, Cox7b, Crabp2, Creb3l1, Creld2, Crip1, Ctsk, Cx3cl1, Cyc1,
Dchs2, Dcn, Dcun1d5, Ddah1, Ddi2, Degs2, Dlx5, Dlx6, Dnai1, Dnajc15, Dpp3, Dpt, Ebf1, Eef1akmt1, Eef1b2, Eif3e, Elac2, Elp3, Emb, Eme1, Emp1, Ensa, Nbl1, Eva1b, Exosc7,
Fabp5, Fam89b, Fgf18, Frey1, Fst, Fzd10, Gdf1, Gdnf, Gfra2, Gm10356, Gm10406, Gm10644, Gm12411, Gm13167, Gm14719, Gm15710, Gm21698, Gm4294, Gm43720, Gm45208, Gm5446, Gm5776, Gm6311, Gm9726, Gpx8,
Gsc, H2-T7, Hibadh, Hook1, Hsd3b6, Hspb8, Htra1, Ier5, Igsf1, Inka1, Insl6, Iqch, Irf5, Irf8, Itgal, Jakmip2, Kcnj8, Kctd14, Kdelr3, Kdf1, Klf14, Krt6a, Lamtor3l, Lgi2, Lpar6,
Lrrc32, Lrrc73, Lrrn1, Lum, Ly6e, Lyz2, Macc1, Madcam1, Map3k8, Mcemp1, Med21, Medag, Metrnl, Mettl18, Mettl23, Mrpl55, Mrps31, Mrps34, Mrps6, Mrto4, Mterf4, Mtx2, Mxra8, N4bp3, Ndrg2,
Ndufaf6, Negr1, Nkd2, Nt5c3, Nxpe3, Nxt1, Oas2, Orc4, Osgepl1, Pam16l, Pamr1, Panx3, Pdgfa, Pgap6, Phactr3, Phax, Phex, Phlda3, Pitx1, Pla2g4a, Plek2, Plxdc2, Pou2f2, Pp2d1, Ppic,
Prdm6, Ptcd3, Ptgfr, Ptprt, Pvr, Pxdc1, Rab38, Rapgef3, Rdh14, Rnaseh2b, Rpl13-ps6, Rpl15-ps2, Rpl31-ps8, Rpl5, Rps13-ps1, Rps15a-ps7, Rps25, Rps27, Rps27a-ps3, Rps6, Rpsa-ps10, Scara3, Sla, Slc16a6, Slc1a2,
Slc23a1, Slc26a7, Slc38a3, Slc39a13, Slc5a7, Slc9a7, Smyd2, Snapc1, Snrnp40, Spdya, Spr, Srp19, Srp9, St6galnac3, Steap4, Stk32a, Taf1d, Taf9, Tbx18, Thnsl2, Timm21, Tmed9, Tmem101, Tmem132b, Tmem158,
Tmem200a, Tmem39a, Tmod1, Tnfrsf23, Tnip2, Tnnt1, Tox2, Tppp, Tpt1-ps3, Trim13, Tspan17, Tyrobp, Uqcc3, Vipr2, Vsnl1, Wdr55, Yju2, Yrdc, Zfp385b, Zfp719, Zfp965, Zfp97, Zfp993, Znhit6

Study: GSE80288
